Vitamin Receptor-Mediated Pancreatitis Therapy GSE43770 1
Mus musculus, Enrichr library RNAseq Automatic GEO Signatures Mouse

Study: GSE43770
Set type: genes differentially expressed between conditions of a GEO RNA-seq study

Up-regulated or higher (250):
4930523C07Rik, A930002H24Rik, AA414768, Ackr4, Acta2, Actn3, Adam23, Adamts12, Adamts1, Adamtsl1, Adcy6, Adcy7, Adgrd1, Adm, Adra1d, Agtr1a, Akap12, Aldh1a1, Aldh1a3, Angpt4, Ank, Ankrd44, Anxa1, Anxa6, Ap3s1-ps1,
Apoc1, Arf2, Arhgap42, Arsi, Bnc1, Atp2b4, Atp6-ps, Bok, C1qtnf2, C1qtnf3, Cacna1a, Camk1g, Capn2, Cav1, Ccl11, Ccn2, Ccn5, Cd248, Cdk14, Cdkn1a, Cdo1, Cfap161, Chodl, Chsy3, Clec3b,
Clip2, Clvs1, Cmya5, Col18a1, Col3a1, Col4a1, Col4a2, Col5a1, Col6a1, Cped1, Creb3l1, Csrp2, Cxcl14, Cyp2s1, Cyp7b1, Cyth3, Dact3, Ddc, Dlc1, Dpp4, Efna2, Ehd2, Eln, Emp3, Enc1,
Epb41l2, Epyc, Esyt2, Etl4, Fads2, Fam131b, Faxdc2, Fdft1, Fgd3, Fgf10, Fhdc1, Fkbp10, Fmr1, Foxf2, Frmd4b, Fxyd1, Gadd45g, Gask1b, Gcnt2, Gjb5, Gli2, Gm10233, Gm12161, Gm16485, Gm28437,
Gm42674, Gm8399, Gng8, Gp1bb, Gpc3, Gpm6b, Gpr88, Gpx3, Greb1, Grem2, Gsn, Gstt1, Gvin-ps5, Has2, Hcfc1r1, Hes1, Hip1, Hspb2, Htra4, Id4, Igf1, Igfbp3, Igsf3, Il13ra2, Inhba,
Irak2, Irf2bp2, Irs1, Itgb5, Jag1, Kctd10, Klf6, Krt14, Lasp1, Ldlr, Ldlrad4, Lfng, Lgals1, Lhx9, Lmna, Lox, Loxl1, Loxl3, Lrrn4, Lrrc15, Lsr, Lurap1l, Mamstr, Masp1, Mdfic,
Mfap5, Mmp2, Mpzl2, Mxra7, Myh1, Myh2, Myo18b, Ncs1, Neto2, Nfatc4, Ngfr, Nkd1, Nrg1, P4ha3, Pcolce, Pcsk6, Pde1a, Pde3a, Pdgfrl, Pgr, Piezo2, Pkp2, Plau, Plpp1, Plxdc2,
Plxna4, Podnl1, Podxl, Popdc1, Postn, Prkar2b, Prrx1, Prss23, Prss35, Ptger4, Pth1r, Ptms, Pwwp3b, Pxdc1, Tns1, Rarb, Rem1, Rgs4, Rhobtb3, Cck, Rnf39, Runx2, S100a4, S100b, S1pr2,
Sema3g, Sema6a, Sema7a, Septin5, Serpine1, Serpine2, Serpinf1, Sh3kbp1, Sh3pxd2a, Slc2a3, Slc43a1, Slco2b1, Slco3a1, Smpd3, Smtn, Sod3, Spry4, Sptbn1, Srf, St8sia1, Stk26, Stk32b, Syde2, Synm, Synpo2,
Tbc1d2b, Tbxa2r, Tcim, Tgfb1i1, Tgfbr1, Thbs2, Tll1, Tmeff1, Tmem119, Tmem200a, Tmem35a, Tnfrsf11b, Tnn, Tpm2, Trac, Tsc22d3, Tslp, Tspan12, Tuba1a, Ucp2, Vasp, Vat1l, Vcam1, Wdr1, Zfp618

Down-regulated or lower (250):
A4galt, A930018M24Rik, Aass, Abcc9, Abhd12b, Ablim1, Acp3, Adamts14, Adamtsl3, Adamtsl5, Adarb1, Adi1, Aftph, Alppl2, Amer1, Ankrd23, Ankrd55, Ankrd63, Ano6, Apba1, Hap1, Aplnr, Ar, Arg2, Arhgap31,
Ass1, Atp2b1, Atp7a, B4galt5, Bambi, Bdkrb1, Boc, Bri3bp, Camk1d, Casp9, Cbs, Ccl20, Ccrl2, Cdh18, Cdhr5, Cdon, Cdr2l, Cebpd, Ces1d, Cfap69, Cfb, Chst2, Clcf1, Clip4, Cln5,
Col23a1, Crabp1, Crabp2, Crlf1, Ctns, Cyp24a1, Dapk2, Dclk3, Dhrs7, Dio2, Dnajb9, Doc2b, Dok6, Drd4, Dusp14, E130114P18Rik, Rho, Ecel1, Eef2kmt, Eeig1, Elapor1, Eng, Enpp1, Fbln1, Fosl2,
Foxf1, Fut4, Fzd10, Gabre, Gadd45a, Galnt15, Galnt16, Gbx2, Gdpd5, Gfod1, Glo1-ps, Gm13889, Gm14648, Gm15459, Gm15801, Gm16867, Gm18953, Gm45062, Gm5898, Gm6650, Gm8355, Gm8783, Gm9797, Gmfb, Gnb5,
Gnpda1, Gnptab, Grina, Grk5, Grpr, H2bc24, Hacd2, Ppox, Hey1, Hgsnat, Hid1, Il33, Inmt, Irf2bpl, Irx6, Islr, Islr2, Ism1, Isyna1, Itga6, Kcna6, Kcnj15, Kcnk6, Kif13b, Klhdc1,
Klhl33, Lcn2, Lgalsl, Lhfpl2, Lratd1, Lrig1, Lrp5, Lrrc8d, Lyset, Maml3, Matn2, Mdfi, Med12l, Meis2, Micall2, Mmp13, Mmp3, Mphosph8, Msi1, Mt1, Mt2, Mturn, N4bp1, Nectin1, Neu3,
Nfkbia, Ngf, Nhsl1, Nnmt, Notum, Npr3, Nptx1, Nr3c2, Nrip1, Nrp2, Ogfrl1, Opcml, Osbp2, P2rx4, P2ry2, Pabpc1, Pacsin3, Padi3, Pald1, Parp1, Pcca, Pctp, Pdcd4, Pgpep1, Pin4-ps,
Pla2g12a, Plekha5, Plin3, Plppr5, Pnma8b, Ppm1h, Prg2, Prlr, Prmt9, Ptchd4, Ptges, Ptgr3, Ptgs2, Ptn, Pygl, Rap1gap2, Rassf2, Relt, Ret, Rfx2, Rgs20, Rnf146, Robo1, Ror2, Rpl36a-ps3,
Rragd, S100g, Sall2, Scamp1, Scn1a, Sct, Sec14l1, Sema3e, Sema6d, Sh3rf2, Shank2, Slc1a3, Gda, Slc25a45, Slc26a7, Slc43a3, Slc45a3, Slfn5, Slitrk2, Slitrk6, Smox, Sobp, Sorl1, Sox8, Sox9,
Sp110, Sp140, Sp6, Ssbp4, Steap1, Steap2, Steap3, Sytl3, Tafa5, Tapbp, Tbc1d4, Tex16, Tgfbr2, Timm8a1, Tmem100, Tmem154, Tmem163, Tmem170b, Tmem231, Tnfrsf26, Ugt1a9, Unc45b, Vash1, Wscd2, Zswim4
